Gene list: BRD-K98731749_-666_HT29_6.0_h_10.0_um
Species: Homo sapiens
Database: Harmonizome dataset LINCS L1000 CMAP Signatures of Differentially Expressed Genes for Small Molecules
Set type: small molecule perturbation
Association: gene-small molecule associations by differential expression of gene following small molecule perturbation
Measurement: gene expression by L1000 assay

Increased expression (22):
SLC1A1 MSMO1 HPGD HMGCR CYB561 BAD IRS2 ATF4 MID1IP1 1060P11.3 SQLE HERPUD1 DDIT4 TLE1 INSIG1 DNAJB9 HMGCS1 FADS1 SYBU GLRX IDI1 DHCR7

Decreased expression (5):
CPE, DKK3, FGFR3, STC1, TSPAN12
